Gene list: Digitoxin_NCI-H2030
Species: Homo sapiens
Database: Harmonizome dataset Tahoe Therapeutics Tahoe 100M Perturbation Atlas
Description: Digitoxin perturbation in NCI-H2030 cell line (Tahoe Therapeutics)
Set type: drug perturbation
Association: gene-drug perturbation associations by differential expression of gene following drug perturbation
Measurement: gene expression by RNA-seq

Increased expression (100):
- DSCAM (DS cell adhesion molecule)
- TM4SF1 (transmembrane 4 L six family member 1)
- HSPA5 (heat shock protein family A (Hsp70) member 5)
- HSP90AB1 (heat shock protein 90 alpha family class B member 1)
- UBC (ubiquitin C)
- ITGB1 (integrin subunit beta 1)
- ROBO2 (roundabout guidance receptor 2)
- PTK2 (protein tyrosine kinase 2)
- EEF2 (eukaryotic translation elongation factor 2)
- HSP90B1 (heat shock protein 90 beta family member 1)
- HSPA8 (heat shock protein family A (Hsp70) member 8)
- ZFAND3 (zinc finger AN1-type containing 3)
- NPM1 (nucleophosmin 1)
- RBM39 (RNA binding motif protein 39)
- APP (amyloid beta precursor protein)
- HNRNPC (heterogeneous nuclear ribonucleoprotein C)
- WDR43 (WD repeat domain 43)
- XRCC5 (X-ray repair cross complementing 5)
- RPS4Y1 (ribosomal protein S4 Y-linked 1)
- SAMD4A (sterile alpha motif domain containing 4A)
- HNRNPU (heterogeneous nuclear ribonucleoprotein U)
- MKLN1 (muskelin 1)
- SPAG9 (sperm associated antigen 9)
- USP34 (ubiquitin specific peptidase 34)
- DENND4A (DENN domain containing 4A)
- TPM3 (tropomyosin 3)
- BRD2 (bromodomain containing 2)
- PLOD2 (procollagen-lysine,2-oxoglutarate 5-dioxygenase 2)
- PUM1 (pumilio RNA binding family member 1)
- RHEB (Ras homolog, mTORC1 binding)
- MACF1 (microtubule actin crosslinking factor 1)
- MCL1 (MCL1 apoptosis regulator, BCL2 family member)
- PPP1R15A (protein phosphatase 1 regulatory subunit 15A)
- YWHAE (tyrosine 3-monooxygenase/tryptophan 5-monooxygenase activation protein epsilon)
- CXCL8 (C-X-C motif chemokine ligand 8)
- HNRNPA2B1 (heterogeneous nuclear ribonucleoprotein A2/B1)
- CRIM1 (cysteine rich transmembrane BMP regulator 1)
- RAD21 (RAD21 cohesin complex component)
- KDM3A (lysine demethylase 3A)
- ASPH (aspartate beta-hydroxylase)
- TOP2A (DNA topoisomerase II alpha)
- RPL4 (ribosomal protein L4)
- EIF4A1 (eukaryotic translation initiation factor 4A1)
- ANKRD11 (ankyrin repeat domain 11)
- CNOT1 (CCR4-NOT transcription complex subunit 1)
- CFLAR (CASP8 and FADD like apoptosis regulator)
- PPP2R2A (protein phosphatase 2 regulatory subunit Balpha)
- HNRNPM (heterogeneous nuclear ribonucleoprotein M)
- TRIO (trio Rho guanine nucleotide exchange factor)
- WIPF2 (WAS/WASL interacting protein family member 2)
- EIF4A3 (eukaryotic translation initiation factor 4A3)
- AHNAK (AHNAK nucleoprotein)
- KHDC4 (KH domain containing 4, pre-mRNA splicing factor)
- ERO1A (endoplasmic reticulum oxidoreductase 1 alpha)
- SPTBN1 (spectrin beta, non-erythrocytic 1)
- NFAT5 (nuclear factor of activated T cells 5)
- CALR (calreticulin)
- SYNCRIP (synaptotagmin binding cytoplasmic RNA interacting protein)
- FAM107B (family with sequence similarity 107 member B)
- ENO1 (enolase 1)
- RTN4 (reticulon 4)
- POTEF (POTE ankyrin domain family member F)
- SFPQ (splicing factor proline and glutamine rich)
- EIF4A2 (eukaryotic translation initiation factor 4A2)
- HNRNPH3 (heterogeneous nuclear ribonucleoprotein H3)
- JUN (Jun proto-oncogene, AP-1 transcription factor subunit)
- SRGAP1 (SLIT-ROBO Rho GTPase activating protein 1)
- ABL2 (ABL proto-oncogene 2, non-receptor tyrosine kinase)
- SEMA3C (semaphorin 3C)
- AP2B1 (adaptor related protein complex 2 subunit beta 1)
- BIRC3 (baculoviral IAP repeat containing 3)
- POLR2A (RNA polymerase II subunit A)
- MKI67 (marker of proliferation Ki-67)
- UBR5 (ubiquitin protein ligase E3 component n-recognin 5)
- PARD3 (par-3 family cell polarity regulator)
- ARIH1 (ariadne RBR E3 ubiquitin protein ligase 1)
- INO80 (INO80 complex ATPase subunit)
- MARCHF6 (membrane associated ring-CH-type finger 6)
- HNRNPDL (heterogeneous nuclear ribonucleoprotein D like)
- CMIP (c-Maf inducing protein)
- ASH1L (ASH1 like histone lysine methyltransferase)
- RASAL2 (RAS protein activator like 2)
- CAMTA1 (calmodulin binding transcription activator 1)
- WAC (WW domain containing adaptor with coiled-coil)
- GBE1 (1,4-alpha-glucan branching enzyme 1)
- PAPOLA (poly(A) polymerase alpha)
- NOP58 (NOP58 ribonucleoprotein)
- TBL1XR1 (TBL1X/Y related 1)
- PUM2 (pumilio RNA binding family member 2)
- DNAJC5 (DnaJ heat shock protein family (Hsp40) member C5)
- VMP1 (vacuole membrane protein 1)
- UBAP2L (ubiquitin associated protein 2 like)
- DYRK1A (dual specificity tyrosine phosphorylation regulated kinase 1A)
- PCBP2 (poly(rC) binding protein 2)
- HIVEP2 (HIVEP zinc finger 2)
- GLG1 (golgi glycoprotein 1)
- SIPA1L1 (signal induced proliferation associated 1 like 1)
- CALM2 (calmodulin 2)
- SLC2A3 (solute carrier family 2 member 3)
- EIF3A (eukaryotic translation initiation factor 3 subunit A)

Decreased expression (100):
MT2A GAPDH FTL TMSB10 HSP90AA1 FTH1 RPLP1 RPS19 PM20D1 RPL19 RPLP0 RPS8 RPL36 PTMA RPS29 RPL35A RPS21 RPS6 RPS23 RPL31 RPL37A RPLP2 SERF2 ATP5F1E HMGA1
PSMA7 PFN1 CITED2 NQO1 COXFA4L3 CYP1B1 AKAP12 RPL9 RPS17 S100A10 PRR16 TPT1 S100A9 RPL36AL RPS15 KLF6 UQCRB RPL8 RPL23 RPL37 PDE4D COX4I1 RPS14 RPS16 RPL26
S100A6 NNMT EGR1 RPS20 LGALS1 HMGB1 RPL30 COX6A1 RPL28 VDAC1 RPL27 MT1X ASTN2 RPL38 RPL11 CYP24A1 CNRIP1 VIM SLC7A11 RPS5 RPS27 PPDPF RPL7 CHCHD2 RPL32
ISG15 RPS13 RAD51B LDHB NEBL UQCRQ CALM1 RPS25 FGG S100A11 RACK1 EDIL3 RPL12 RPL36A SOX4 RPL34 TOMM7 RPL18 ROMO1 MAP1LC3B SH3BGRL3 NHSL1 TRMT112 LOC102724023 GPX1
